Organism: Homo sapiens
Source: Harmonizome dataset NIBR DRUG-seq U2OS MoA Box Gene Expression Profiles
Set type: drug perturbation
Association: gene-drug perturbation associations by differential expression of gene following drug perturbation
Measurement: gene expression by RNA-seq

Increased expression (3):
- CCT7 (chaperonin containing TCP1 subunit 7)
- RPS16 (ribosomal protein S16)
- RPL37A (ribosomal protein L37a)

Gene list: AA-49-HG46_0.01uM
Dose=0.01uM (Novartis)
